# CYB5R1

Organism: Homo sapiens
Source: Harmonizome dataset LINCS L1000 CMAP CRISPR Knockout Consensus Signatures
Set type: gene perturbation
Association: gene-gene associations by differential expression of gene A following perturbation of gene B
Measurement: gene expression by L1000 assay

cytochrome b5 reductase 1.  (NCBI Entrez Gene Database, 51706)

Increased expression (250):
PCNA, ADD3, ACKR3, FABP7, NFKBIE, FCGBP, FGL2, RARRES1, OLFM4, FABP1, CDKN1B, FAR2, MUC2, KCTD12, CLCA1, CTNNAL1, TMEM231, OLFM1, ALDH1A1, CCND2, PTPRN2, GALNT3, MECOM, PEG3, SELENOP,
SLC5A6, TSPAN7, HMGB1, MEF2C, B4GALT6, ASRGL1, MMP12, LTF, NTS, PLPBP, NR3C2, CYP4F3, BHLHE41, PCK1, MYO5C, IQGAP2, CXCL1, AOC1, CTSS, NRN1, NME5, GCA, IDI1, S100A9, DOK5,
EFHD2, SCD5, SPA17, GLUL, PDE4B, ENC1, PTPRD, AQP9, C5AR1, INSIG1, OAT, ANPEP, SLC4A4, ATP1B2, ZNF331, B3GNT2, CXCL6, ERLIN2, ESRP1, IMPDH2, NDRG2, DACT1, MKKS, ARHGAP26, NIPSNAP2,
PLTP, SDC2, CDH1, TARDBP, TMEM176A, AHCY, LGALS4, GINS1, MMP9, PCYOX1, SUCLG2, SPARC, CASP10, PJA2, CHP1, CPQ, ABCG2, KRCC1, SLC7A7, ASCL1, DDHD2, ACYP1, DLGAP5, TSPAN1, ARRB2,
ZBTB18, DNTT, GATM, LYN, TMEM47, MYB, RBBP8, ETS1, KHDRBS3, HACD3, HMGB2, CRYL1, AP3M2, S100A8, PROM1, ARL3, SEPHS1, ESD, SORL1, ICMT, CLEC11A, FGR, SCAMP1, MGAM, PIPOX,
IL17RB, TMT1A, SRI, F2RL1, SATB2, GALNT6, ZFP36L2, GTPBP8, ITM2C, TLR4, STEAP1, MAP2K6, AMT, RCN2, KCNJ16, FGFR3, PELI2, MAGI2, TMEM168, CIAO3, KIF1B, DHFR, CSGALNACT1, OPHN1, CFDP1,
TCIM, RCBTB2, PPP1R13B, LTA4H, VWA8, HAT1, PADI2, CCL18, SNCA, ELOVL2, EYA2, GPRASP1, CXCL8, SYK, CTSK, TCTA, PRKDC, PLN, DIO1, MSMO1, DUT, GPA33, DEFA5, PLCB1, PLA2G2A,
AZIN1, LEFTY1, ARHGEF40, CALML4, MARCKS, DDX11, FAM169A, IFT88, PPA2, MTMR11, FCGRT, BCLAF1, IPO5, GET1, CAMP, ANP32A, HSD11B2, BPI, ZNF204P, HNRNPL, EPS8L3, CES1, PBX1, IDH2, TBC1D31,
FLOT2, THAP12, ID4, CLDN8, AP5M1, TNNT1, FGF1, ADGRL2, COG5, MACROH2A1, HS3ST2, PDE1A, RAB25, RNF138, KLHDC8A, PLS1, IARS2, BLTP2, FLI1, EPCAM, CHP2, KIF15, DPEP1, CCNF, FCN1,
KLF2, CD14, CRNKL1, MFHAS1, RBM8A, FERMT1, POLE2, JAG1, SELENOT, ALDOB, IGSF6, PAK1, PSD3, MAPT, ADAM28, SLC25A13, DIRAS3, DYRK3, SULT1B1, FKBP1B, GPM6B, H2AZ2, PDGFRL, ARID4A, WLS

Decreased expression (249):
ISG15, IFI44L, DNAJA3, IFI6, HSPA1A, JCHAIN, MX1, LGALS3BP, IFI27, AMIGO2, IFI44, IFIT1, CXCL10, PPP1R3C, MX2, FOLR1, BST2, TM4SF1, IFIT3, C3, HSPB8, CLU, TIMP3, APOD, OAS3,
MET, ADI1, CXCL13, KRT18, SIRT3, POLDIP2, NNMT, IL7R, PDGFC, AIM2, TFPI2, SRC, CADM1, COCH, TPSAB1, PLEKHM1, COL6A3, RSAD2, VAMP8, IRF7, UBE2L6, INPP4B, DKK1, GPRC5A, OAS1,
PIEZO2, MMP7, HPGD, CXCL9, NIBAN1, OAS2, IFI35, COL4A2, AXL, NXN, MT1E, ORC1, RHOD, SLC7A5, NID1, IL18, ZNF512B, TNFRSF12A, C1QA, CCNA2, PEG10, TRIB3, HERC6, CD55, KIF2C,
TENT5A, CHAC1, ABHD4, FGG, CEBPB, HSPB1, SERPING1, CTSA, LY6E, NUPR1, IRS2, AKR1C2, CDKN2A, CXCL11, TIMP1, AKAP8L, ALDH1A3, TFAP2C, KRT8, PLAAT3, FOXF2, CLGN, CFB, SPOCK1, MTCL1,
ABCC3, AQP3, RFTN1, COL11A1, REEP1, AMOTL2, AMDHD2, SDC4, GADD45A, YTHDF1, OASL, PPL, PMP22, PRSS23, CCR7, PLK2, AKR1C1, AGRN, IDO1, KRT17, FBLN1, PXDC1, CRISPLD2, NPY, CYP4B1,
FSCN1, MT2A, FHL2, LAMP3, SCUBE2, PLIN2, MT1M, QPRT, SLC7A11, LTBR, SDC1, MALL, SLC3A2, EGR1, CPA3, ADRB2, TGFBI, ASNS, WIF1, MOCOS, LPCAT1, COL4A1, PRDX6, RBPMS, FOSL1,
DYNLL1, IGFBP2, CITED2, SLC2A1, MICAL2, EEF1A2, SFTPD, UXT, MAGEA1, TGM2, KYNU, L1CAM, SFTPB, STC2, EMP2, SERPINE1, SYT1, ASS1, OSBPL10, WARS1, RRAS2, PIEZO1, LAPTM4B, ISG20, PLA1A,
MT1G, GNG11, CCN3, IGF2BP3, WWC1, TIPARP, LAMB3, LAMP1, TRIM16, TYMP, ECM1, MFAP2, CCL19, SFTPC, BEX3, SLC39A8, HOPX, SUPV3L1, C1QB, RHOF, TAX1BP3, QSOX1, GPNMB, FSTL1, LCP1,
TUBA4A, CRYAB, TSPAN13, SLC34A2, C1S, GDF15, SEZ6L2, STIP1, PRSS8, P3H2, PPP1R15A, IGSF3, ABCC4, YARS1, SLC12A8, PAGE1, SNX11, TBC1D8, FADS3, PHLDA1, MGRN1, SFN, NVL, MLPH, DUSP4,
SLC75A1, CCL5, SSR4, GBP1, ATP9A, LDOC1, EMC3, STAT1, CTSD, IGHMBP2, INHBB, SOCS1, HMOX1, SERPINH1, CTSH, EBI3, C4BPA, KRT16, TPP1, IL6, HERC5, SFTPA2, GGTLC1, FAM50A

Link: https://ncbi.nlm.nih.gov/gene/51706
